# IL4R

Organism: Homo sapiens
Source: Harmonizome dataset CM4AI KOLF21J CRISPRi Gene Perturbation Atlas
Set type: gene perturbation
Association: gene-gene perturbation associations by differential expression of gene A following perturbation of gene B
Measurement: gene expression by RNA-seq

interleukin 4 receptor. This gene encodes the alpha chain of the interleukin-4 receptor, a type I transmembrane protein that can bind interleukin 4 and interleukin 13 to regulate IgE production. The encoded protein also can bind interleukin 4 to promote differentiation of Th2 cells. A soluble form of the encoded protein can be produced by proteolysis of the membrane-bound protein, and this soluble form can inhibit IL4-mediated cell proliferation and IL5 upregulation by T-cells. Allelic variations in this gene have been associated with atopy, a condition that can manifest itself as allergic rhinitis, sinusitus, asthma, or eczema. Polymorphisms in this gene are also associated with resistance to human immunodeficiency virus type-1 infection. Alternate splicing results in multiple transcript variants. [provided by RefSeq, Apr 2012] (NCBI Entrez Gene Database, 3566)

Increased expression (225):
CD6, AZGP1, GSTM5, GJB4, UCP3, KCNJ4, CEP295NL, TUBB1, TNFSF18, CARTPT, TAL1, RRAD, RAX, INHBC, FGF23, FGD2, CHRND, SACK1A, SLC26A1, ALOX15, GNLY, BTN1A1, CABP4, GIMAP2, SLC39A5,
SLC22A7, STEAP4, RAMP3, BTBD16, FAM81B, CYP4B1, TWIST1, OR6B1, C5orf46, GALNT5, RNF39, C2orf78, TRPV6, NCKAP1L, OR13C4, RPL3L, CD68, ACVRL1, S100A1, RASSF6, CPLX4, ETV2, AOC1, SAXO3, LOC122539214,
STING1, EIF2S3B, CD300LF, HOXC13, ADRB1, MYEOV, MIOX, DOK2, GRAP, NSG2, CCN5, COXFA4L3, SPATA31H1, CIMIP4, C20orf204, H2BW2, NFILZ, CBY2, ELOA2, RTL9, G6PC1, ARMCX5-GPRASP2, GATA3, ZNF575, CACNA1S,
ZIC4, TLE6, RAB41, FAM153A, ZNF98, MEP1A, P2RY2, NCBP2L, IL5, KLRF1, CSAG2, MOV10L1, GPR83, SAMD15, PTH, VCX3B, SAA4, C7orf57, SBSN, S100B, NTRK2, PAGE4, AMH, NT5DC4, KLF2,
CST1, EDN3, GDPD3, DNAJB13, KRT15, SERPIND1, IDI2, ZMYND10, TCF21, PRSS54, GSTA2, SLC17A8, PIH1D2, THTPA, HUS1B, APBB1IP, CRHR1, BPIFB1, LMOD2, COX7B2, RAB40AL, FBXO40, TEX12, DUOX2, LRRC15,
HLA-DQA1, ABCB1, BTNL2, CD27, RGS8, GCGR, CFAP126, OTP, ITPKA, RTN4RL1, GBX2, GOLGA8N, OR52N2, SLC34A3, GABRG1, EIF4E1B, ADAM29, PHOX2A, MMP12, ART1, SLC36A3, OPTC, PLA2G2C, OR56B4, MYADML2,
ALOX5AP, AZIN2, FZD1, POU4F1, ALOX15B, CROCC2, AGR2, PIK3C2G, ALDH3A1, SERPINB3, CSF3R, NXPH1, C6orf58, GPR78, ETV7, LSM8, ARHGAP10, ZDHHC9, CKAP2L, FMNL2, RPL28, WDR43, RUFY3, AIDA, RGPD6,
POPDC2, POP1, ZNRF2, DDX24, ZSWIM6, TEP1, CDC42BPG, TRAK1, UBQLN2, ZDHHC22, CALHM2, KCND3, RRAS2, NPM3, STARD6, NPFFR1, MRPL11, ARMC9, EEPD1, MPP7, APOC1, SH3YL1, SCNN1A, LRRC31, FITM2,
JAKMIP1, NOXRED1, KCNJ13, KYNU, IGFBP7, ARR3, MICU1, DEUP1, PGK1, CCNB1IP1, APTX, ELL, PRMT2IP, FBN2, DARS1, AGBL5, CHN1, MKNK2, PRPF3, DOP1A, IKBIP, PHYHIP, PDGFRB, WDR81, UQCRC1

Decreased expression (104):
- TRPM2 (transient receptor potential cation channel subfamily M member 2)
- GJB5 (gap junction protein beta 5)
- FMO1 (flavin containing dimethylaniline monoxygenase 1)
- SLC1A2 (solute carrier family 1 member 2)
- ACSS1 (acyl-CoA synthetase short chain family member 1)
- ENPP4 (ectonucleotide pyrophosphatase/phosphodiesterase 4)
- GLIPR1 (GLI pathogenesis related 1)
- LANCL3 (LanC like family member 3)
- LYST (lysosomal trafficking regulator)
- TBX15 (T-box transcription factor 15)
- KCNJ10 (potassium inwardly rectifying channel subfamily J member 10)
- SERPINA10 (serpin family A member 10)
- KMO (kynurenine 3-monooxygenase)
- NFE2 (nuclear factor, erythroid 2)
- TEX101 (testis expressed 101)
- OR2B6 (olfactory receptor family 2 subfamily B member 6)
- SLC46A1 (solute carrier family 46 member 1)
- MS4A4A (membrane spanning 4-domains A4A)
- RGPD1 (RANBP2 like and GRIP domain containing 1)
- MUC20 (mucin 20, cell surface associated)
- SOX8 (SRY-box transcription factor 8)
- NDRG1 (N-myc downstream regulated 1)
- PCDHB12 (protocadherin beta 12)
- C11orf96 (chromosome 11 open reading frame 96)
- GOLGA8M (golgin A8 family member M)
- SVOP (SV2 related protein)
- TMPRSS7 (transmembrane serine protease 7)
- QRFP (pyroglutamylated RFamide peptide)
- NMBR (neuromedin B receptor)
- ALKAL1 (ALK and LTK ligand 1)
- KLHDC1 (kelch domain containing 1)
- GARIN1A (golgi associated RAB2 interactor 1A)
- ZNF831 (zinc finger protein 831)
- RHEX (regulator of hemoglobinization and erythroid cell expansion)
- ADGRG3 (adhesion G protein-coupled receptor G3)
- NOX3 (NADPH oxidase 3)
- MESP2 (mesoderm posterior bHLH transcription factor 2)
- MLX (MAX dimerization protein MLX)
- LYPD1 (LY6/PLAUR domain containing 1)
- ARG1 (arginase 1)
- SYCE3 (synaptonemal complex central element protein 3)
- ICAM3 (intercellular adhesion molecule 3)
- CCDC24 (coiled-coil domain containing 24)
- BST1 (bone marrow stromal cell antigen 1)
- C5AR1 (complement C5a receptor 1)
- RPH3A (rabphilin 3A)
- CGNL1 (cingulin like 1)
- LAMC3 (laminin subunit gamma 3)
- HS2ST1 (heparan sulfate 2-O-sulfotransferase 1)
- PUDP (pseudouridine 5'-phosphatase)
- PORCN (porcupine O-acyltransferase)
- RNF14 (ring finger protein 14)
- LEFTY2 (left-right determination factor 2)
- NALCN (sodium leak channel, non-selective)
- ZNF671 (zinc finger protein 671)
- TMEM35B (transmembrane protein 35B)
- MYRFL (myelin regulatory factor like)
- LBP (lipopolysaccharide binding protein)
- CD200R1 (CD200 receptor 1)
- CNGA4 (cyclic nucleotide gated channel subunit alpha 4)
- H4C2 (H4 clustered histone 2)
- TMEM121B (transmembrane protein 121B)
- INCA1 (inhibitor of CDK, cyclin A1 interacting protein 1)
- SFTPD (surfactant protein D)
- POLH (DNA polymerase eta)
- HINFP (histone H4 transcription factor)
- PSMC6 (proteasome 26S subunit, ATPase 6)
- ANO9 (anoctamin 9)
- LEFTY1 (left-right determination factor 1)
- TAC1 (tachykinin precursor 1)
- DDX19B (DEAD-box helicase 19B)
- EPM2AIP1 (EPM2A interacting protein 1)
- PLIN2 (perilipin 2)
- ZNF157 (zinc finger protein 157)
- ZNF891 (zinc finger protein 891)
- LTB4R (leukotriene B4 receptor)
- BEX2 (brain expressed X-linked 2)
- PFKFB1 (6-phosphofructo-2-kinase/fructose-2,6-biphosphatase 1)
- SUZ12 (SUZ12 polycomb repressive complex 2 subunit)
- RINT1 (RAD50 interactor 1)
- CDH6 (cadherin 6)
- ZNF16 (zinc finger protein 16)
- TTC27 (tetratricopeptide repeat domain 27)
- LMTK3 (lemur tail kinase 3)
- SPRED2 (sprouty related EVH1 domain containing 2)
- KCNK5 (potassium two pore domain channel subfamily K member 5)
- CLCN3 (Cl-/H+ antiporter 3)
- ZNF717 (zinc finger protein 717)
- STYXL1 (serine/threonine/tyrosine interacting like 1)
- SLC27A5 (solute carrier family 27 member 5)
- FAM171B (family with sequence similarity 171 member B)
- KHDRBS1 (KH RNA binding domain containing, signal transduction associated 1)
- ZNF658 (zinc finger protein 658)
- KCTD18 (potassium channel tetramerization domain containing 18)
- KTI12 (KTI12 chromatin associated homolog)
- STYX (serine/threonine/tyrosine interacting protein)
- P4HTM (prolyl 4-hydroxylase, transmembrane)
- RBM46 (RNA binding motif protein 46)
- ARMCX2 (armadillo repeat containing X-linked 2)
- ABTB3 (ankyrin repeat and BTB domain containing 3)
- CUL1 (cullin 1)
- METTL25 (methyltransferase like 25)
- FBN1 (fibrillin 1)
- NFATC2IP (nuclear factor of activated T cells 2 interacting protein)
